Organism: Homo sapiens
Source: Enrichr library LINCS L1000 Chem Pert
Set type: genes differentially expressed after treatment with a drug or compound
Resource: https://clue.io/

Up-regulated or higher (62):
ABCA5, ABCG1, ACO2, ADH5, ALDH7A1, ANP32A, AP3D1, APOL5, ASRGL1, ATP11B, ATP6V0C, BAHCC1, BUB1, C5, CBLL1, CCL25, CDH3, CDHR1, CEP76, CEP83, CHEK1, CHRNA9, COCH, COL8A2, COPS7A,
CROCC, CXCL10, CXCL11, DCAF10, DEFB1, DGLUCY, DIO3, DRD2, DYNC2LI1, EIF3M, ENTREP3, EPN2, EPS8, ESR2, FSCN1, GRID2, GRIK1, HSD17B11, JUN, KIF5C, KLK13, MAIP1, MSX1, MVB12B, NPBWR2,
NUP62, PMP22, PPARG, PPP1R14B, PRKAG2, RARB, RBM15B, RPA2, SLC25A13, TMEM109, TRMO, ZNF132

Down-regulated or lower (40):
- GFAP (glial fibrillary acidic protein)
- ALOX5AP (arachidonate 5-lipoxygenase activating protein)
- CEP85 (centrosomal protein 85)
- RC3H2 (ring finger and CCCH-type domains 2)
- CDK10 (cyclin dependent kinase 10)
- DNAJC9 (DnaJ heat shock protein family (Hsp40) member C9)
- NRTN (neurturin)
- DRD1 (dopamine receptor D1)
- PTK2B (protein tyrosine kinase 2 beta)
- TMEM258 (transmembrane protein 258)
- EHMT1 (euchromatic histone lysine methyltransferase 1)
- HLF (HLF transcription factor, PAR bZIP family member)
- BBIP1 (BBSome interacting protein 1)
- APEH (acylaminoacyl-peptide hydrolase)
- TEDC2 (tubulin epsilon and delta complex 2)
- CEP57 (centrosomal protein 57)
- CHRNA4 (cholinergic receptor nicotinic alpha 4 subunit)
- ADRA1A (adrenoceptor alpha 1A)
- ASB8 (ankyrin repeat and SOCS box containing 8)
- PDE4DIP (phosphodiesterase 4D interacting protein)
- GTF2E2 (general transcription factor IIE subunit 2)
- PIGB (phosphatidylinositol glycan anchor biosynthesis class B)
- CLEC16A (C-type lectin domain containing 16A)
- HLA-DRA (major histocompatibility complex, class II, DR alpha)
- ANKRA2 (ankyrin repeat family A member 2)
- HADHA (hydroxyacyl-CoA dehydrogenase trifunctional multienzyme complex subunit alpha)
- COPZ2 (coat protein complex I subunit zeta 2)
- ECEL1 (endothelin converting enzyme like 1)
- TEAD4 (TEA domain transcription factor 4)
- ATP8B4 (ATPase phospholipid transporting 8B4 (putative))
- EML3 (EMAP like 3)
- ECM1 (extracellular matrix protein 1)
- ABCC6 (ATP binding cassette subfamily C member 6)
- AAGAB (alpha and gamma adaptin binding protein)
- ABCC8 (ATP binding cassette subfamily C member 8)
- FH (fumarate hydratase)
- HLTF (helicase like transcription factor)
- CENPC (centromere protein C)
- AFF1 (ALF transcription elongation factor 1)
- FBXO38 (F-box protein 38)

Set: CPC006 HEPG2 6H-BRD-A31107743-0.09
